AE-43-UJ94_0.01uM
Homo sapiens, Harmonizome dataset NIBR DRUG-seq U2OS MoA Box Gene Expression Profiles

Dose=0.01uM (Novartis)

Set type: drug perturbation
Association: gene-drug perturbation associations by differential expression of gene following drug perturbation
Measurement: gene expression by RNA-seq

Increased expression (35):
APRT RPS2 TIMM8B RPS11 PPDPF RPS28 CSNK2B THOC6 TRMT112 LGALS3BP RPS18 CDC20 MZT2A LGALS1 EGR2 CORO1C IER3 FSTL3 CHRNB2 MYL9 ROMO1 TUBB4B FAM50A VAPA NDUFA11
OAZ1 ZC3H11A CLU VKORC1 MMP14 HSPB1 BCAR1 EVL FLYWCH2 TIMP1

Decreased expression (33):
PTGES3, COPS5, SNRPC, TRIM11, CCNG1, SLC19A1, TMA7, PCBP1, TRA2A, DYNLT3, RAB29, MAP4K2, ZDHHC4, ACTG1, YWHAE, PCYOX1, MRPL48, PUF60, NCBP2AS2, ID3, ILF2, PRAME, MPP2, THG1L, GSR,
ACOT7, TMEM219, ERH, PSMB5, RAN, SEC14L2, YIPF5, HRNR
